15-delta prostaglandin J2-2691
Homo sapiens, Harmonizome dataset CMAP Signatures of Differentially Expressed Genes for Small Molecules

Set type: small molecule perturbation
Association: gene-small molecule associations by differential expression of gene following small molecule perturbation
Measurement: gene expression by microarray

Increased expression (100):
- IER5 (immediate early response 5)
- MIR22HG (MIR22 host gene)
- HMOX1 (heme oxygenase 1)
- DNAJC6 (DnaJ heat shock protein family (Hsp40) member C6)
- GABARAPL1 (GABA type A receptor associated protein like 1)
- EFNB2 (ephrin B2)
- H2BC8 (H2B clustered histone 8)
- HOXA1 (homeobox A1)
- DNAJA1 (DnaJ heat shock protein family (Hsp40) member A1)
- H2AC17 (H2A clustered histone 17)
- TUFT1 (tuftelin 1)
- HSPA2 (heat shock protein family A (Hsp70) member 2)
- H2AC6 (H2A clustered histone 6)
- ULBP2 (UL16 binding protein 2)
- P4HA2 (prolyl 4-hydroxylase subunit alpha 2)
- HOXA9 (homeobox A9)
- EIF5 (eukaryotic translation initiation factor 5)
- HSPB1 (heat shock protein family B (small) member 1)
- MAFF (MAF bZIP transcription factor F)
- SQSTM1 (sequestosome 1)
- RHBDD3 (rhomboid domain containing 3)
- ME1 (malic enzyme 1)
- PAPSS2 (3'-phosphoadenosine 5'-phosphosulfate synthase 2)
- HSPA1A (heat shock protein family A (Hsp70) member 1A)
- SERPINH1 (serpin family H member 1)
- CHAC1 (ChaC glutathione specific gamma-glutamylcyclotransferase 1)
- N4BP2L2 (NEDD4 binding protein 2 like 2)
- FZD3 (frizzled class receptor 3)
- HES1 (hes family bHLH transcription factor 1)
- MBNL2 (muscleblind like splicing regulator 2)
- SGCG (sarcoglycan gamma)
- NQO1 (NAD(P)H quinone dehydrogenase 1)
- TNFSF9 (TNF superfamily member 9)
- ZBTB38 (zinc finger and BTB domain containing 38)
- TPST1 (tyrosylprotein sulfotransferase 1)
- HSPA4L (heat shock protein family A (Hsp70) member 4 like)
- DNAJA4 (DnaJ heat shock protein family (Hsp40) member A4)
- RHOB (ras homolog family member B)
- ABHD3 (abhydrolase domain containing 3, phospholipase)
- PCDH9 (protocadherin 9)
- PLEKHF1 (pleckstrin homology and FYVE domain containing 1)
- FTH1P5 (ferritin heavy chain 1 pseudogene 5)
- TNFAIP6 (TNF alpha induced protein 6)
- SPATS2L (spermatogenesis associated serine rich 2 like)
- OSGIN1 (oxidative stress induced growth inhibitor 1)
- MARCKS (myristoylated alanine rich protein kinase C substrate)
- TUBB2A (tubulin beta 2A class IIa)
- BAG3 (BAG cochaperone 3)
- ANXA2P2 (annexin A2 pseudogene 2)
- SAT1 (spermidine/spermine N1-acetyltransferase 1)
- ID2 (inhibitor of DNA binding 2)
- CLGN (calmegin)
- RFPL3S (RFPL3 antisense)
- CXCL2 (C-X-C motif chemokine ligand 2)
- H2AC8 (H2A clustered histone 8)
- GCLM (glutamate-cysteine ligase modifier subunit)
- DNAJB4 (DnaJ heat shock protein family (Hsp40) member B4)
- CSRP2 (cysteine and glycine rich protein 2)
- RRAS2 (RAS related 2)
- POPDC3 (popeye domain cAMP effector 3)
- SNTB2 (syntrophin beta 2)
- DUSP4 (dual specificity phosphatase 4)
- DNAJB9 (DnaJ heat shock protein family (Hsp40) member B9)
- SLC48A1 (solute carrier family 48 member 1)
- CHORDC1 (cysteine and histidine rich domain containing 1)
- PCDHGA10 (protocadherin gamma subfamily A, 10)
- FTH1 (ferritin heavy chain 1)
- BRF2 (BRF2 general transcription factor IIIB subunit)
- DDIT3 (DNA damage inducible transcript 3)
- ARK2N (arkadia (RNF111) N-terminal like PKA signaling regulator 2N)
- NUPR1 (nuclear protein 1, transcriptional regulator)
- CDKN1C (cyclin dependent kinase inhibitor 1C)
- HSPA6 (heat shock protein family A (Hsp70) member 6)
- DNAJB1 (DnaJ heat shock protein family (Hsp40) member B1)
- H3C12 (H3 clustered histone 12)
- HEY1 (hes related family bHLH transcription factor with YRPW motif 1)
- PCDHGA8 (protocadherin gamma subfamily A, 8)
- PIR (pirin)
- DGKG (diacylglycerol kinase gamma)
- PDE4DIP (phosphodiesterase 4D interacting protein)
- CREM (cAMP responsive element modulator)
- H2BC12L (H2B clustered histone 12 like)
- RIT1 (Ras like without CAAX 1)
- MAP1LC3B (microtubule associated protein 1 light chain 3 beta)
- H4C1 (H4 clustered histone 1)
- ZNF222 (zinc finger protein 222)
- PPP1R15A (protein phosphatase 1 regulatory subunit 15A)
- GCH1 (GTP cyclohydrolase 1)
- SLC7A11 (solute carrier family 7 member 11)
- ALDH8A1 (aldehyde dehydrogenase 8 family member A1)
- HSPH1 (heat shock protein family H (Hsp110) member 1)
- H3C10 (H3 clustered histone 10)
- EPHX1 (epoxide hydrolase 1)
- EPS8 (EGFR pathway substrate 8, signaling adaptor)
- TSPAN13 (tetraspanin 13)
- ATP1B1 (ATPase Na+/K+ transporting subunit beta 1)
- ZNF821 (zinc finger protein 821)
- DUSP1 (dual specificity phosphatase 1)
- TXNRD1 (thioredoxin reductase 1)
- ZNF235 (zinc finger protein 235)

Decreased expression (97):
FLT3, CIDEB, AEN, TRIM66, MTSS2, TAF4B, CHMP1A, PRKCZ, XRCC3, GRAMD4, ZNF747, PGP, MXD3, BTF3P12, RNASE2, FJX1, ACTR3B, CCL2, APBB1IP, ZNF74, P2RX1, PWP2, ZBED8, TMEM212, KBTBD11,
KLF13, PAQR4, RAB3IL1, SLC38A12, DGLUCY, POLR1G, SLA, PDE6C, BAHCC1, COQ2, CLTCL1, RHBDF2, PKD1L1-AS1, P2RX7, RGS19, NFE2, MBL1P, RPUSD2, HEATR3, GALNT6, DDN, FUT8, MNT, ATP8B4, PMCH,
NUDT6, UCN, SIPA1, CEBPE, KIAA0930, CACNA2D3, MCAT, METTL1, CPTP, URB2, TSEN2, GRWD1, TARS2, HK2, KRI1, CLEC2D, MOGS, TGM5, HYAL3, LTB, UNG, TLR8, PARP16, ENTPD5, TSPOAP1,
TRAC, DDHD2, TRIM8, SIX3, MYC, CBFA2T3, MRPS18C, CHST12, YY2, PALB2, PLCXD1, FUT4, WT1, FRS3, DRC8, PLEKHJ1, GFI1, TNFRSF1B, TIMM8A, CCR2, DPY19L2P2, WT1-AS
